CRCGN010_HEPG2_24H:M23
Homo sapiens, Harmonizome dataset Carcinogenome Chemical Perturbation Carcinogenicity Signatures

iodoform 2.5 um perturbation at 24 h in HEPG2 (Carcinogenome)

Set type: small molecule perturbation
Association: gene-small molecule perturbation associations by differential expression of gene following small molecule perturbation
Measurement: gene expression by L1000 assay

Increased expression (32):
E2F2, CSK, RPL39L, LCN2, TIAM1, LYN, MAPKAPK5, ABHD6, PEX11A, PNKP, CHMP6, KLHL9, ADRB2, TGFBR2, HERC6, RPP38, HLA-DMA, HSPA1A, TIMM22, DIPK1A, H2BC12, PPP2R5A, NFATC4, NUDT9, TNIP1,
LPAR2, RRS1, DOCK5, CHN1, NKAIN1, WIPF2, IPO13

Decreased expression (21):
- IARS2 (isoleucyl-tRNA synthetase 2, mitochondrial)
- OXA1L (OXA1L mitochondrial inner membrane insertase)
- KDM3A (lysine demethylase 3A)
- PCCB (propionyl-CoA carboxylase subunit beta)
- HERPUD1 (homocysteine inducible ER protein with ubiquitin like domain 1)
- PECR (peroxisomal trans-2-enoyl-CoA reductase)
- LDHD (lactate dehydrogenase D)
- HSD17B11 (hydroxysteroid 17-beta dehydrogenase 11)
- ST6GALNAC2 (ST6 N-acetylgalactosaminide alpha-2,6-sialyltransferase 2)
- FBXL12 (F-box and leucine rich repeat protein 12)
- PROS1 (protein S)
- LSM5 (LSM5 homolog, U6 small nuclear RNA and mRNA degradation associated)
- PCK2 (phosphoenolpyruvate carboxykinase 2, mitochondrial)
- TXNRD1 (thioredoxin reductase 1)
- TXNDC9 (thioredoxin domain containing 9)
- MPC2 (mitochondrial pyruvate carrier 2)
- PKIG (cAMP-dependent protein kinase inhibitor gamma)
- CRELD2 (CRELD disulfide isomerase 2)
- APEH (acylaminoacyl-peptide hydrolase)
- MAPK13 (mitogen-activated protein kinase 13)
- TMEM115 (transmembrane protein 115)
